Organism: Mus musculus (genes given as human orthologs)
Source: ChEA3 benchmark signatures
Content: genes that go down after a single transcription factor is knocked out, knocked down or overexpressed (GEO study)

Genes (196):
GPRASP3 NDUFV2 PPP1CC HSPA1B APCDD1 SERPINE2 FNIP2 TUBA1A LPAR6 RPL7A MANF FEN1 RPL18 MALAT1 PSMD14 PSMB6 IDI1 FEM1B TRIM71 UBC SMC4 EP300 RPL13 SNRPF CDK1
RPL19 TMSB4X PSMC4 DUSP6 HSPA8 LUC7L3 CCNG1 RPL12 CCNL1 OTX2 SH3BGRL PLOD2 PTN SULF2 HMGCS1 CLK1 TJP1 MRPL39 SET YBX1 EXOSC7 SRP19 CKS2 RPS25 FAM162A
RPL8 SLC2A3 NCKAP1 TPM1 ELOVL5 BCL2L11 LIN28A SP1 NUDCD2 CNBP PAWR RPS15A RPL26 DHX15 RAB5A TUBB2B CCT4 TVP23B SRSF3 MKI67 PSMB3 PBDC1 CCT7 RPS4XP3 FLRT3
AJUBA RPL3 CBX3 MTM1 RPL38 HMGN3 RNPS1 NPM1 FABP7 HNRNPA1 GNL3 RPL6 TCEAL9 DSTN HMGB3 POLR2M NME2 RPSA ABI2 CASP8AP2 RPL11 SPCS3 AMOTL2 SOD1 RPL9
EIF3E BPNT2 MYL12A MID1 PDE3B SRSF1 INSIG1 PSMC5 LRRC40 EEF1D NUCKS1 CAPZA1 NSFL1C SUMO1 FREM2 MIR17HG CDC20 LAMTOR3 RPL36A CLDN12 SNHG6 GJA1 GMNN TCP1 BNIP3
U2AF1 PAIP2 RBMXL1 ZMAT3 RPL35A CCND2 TDG RPS15 PSMA5 RPL18A RPL4 MDH2 HADH CHCHD2 VBP1 CDCA8 ACAT2 RPL15 RPL14 HK2 ECT2 SAP30 DEK PFDN6 BEX1
SNHG8 TAGLN SLC2A1 SNAI2 CALM2 SHISA2 HSPA5 RPS26 HMGB2 ACTG1 APRT EEF1A1 TMEM230 RPS17 SOX11 SRRM2 MFF CACYBP ANP32B RPL35 VDAC1 RPL7 PPIA RPL13A ZWILCH
IMPDH2 JARID2 RPS27L HNRNPA2B1 SOX2 RHOQ RPL27 PHLDA1 PTGES3 NDUFA13 HNRNPA3 GAS2L3 NUDT21 PGK1 PTTG1 SINHCAF NREP PTMA PSMB4 PSMA7 HMGB1

Experiment: HOXB4 INDUCTION MOUSE GSE9044 CREEDSID GENE 165 DOWN
